Gene set: LJP008 MCF7 24H-I-BET-0.37
Species: Homo sapiens
Database: Enrichr library LINCS L1000 Chem Pert
Set type: genes differentially expressed after treatment with a drug or compound
Resource: https://clue.io/

Up-regulated or higher (80):
ABAT ADAMTS1 ALDOC AOC1 AOX1 BEX1 BNIP3L BST2 CELF2 CIRBP CITED2 CLEC2B CLEC3B CPB1 CYB5A DAB2 DDIT4 EPHA3 F13A1 FBXO21 GATM GSTA1 GSTM3 H1-2 H2AC6
H2BC12 H2BC12L H2BC21 H2BC4 H2BC5 H2BC7 H2BC9 H3-3B H3C10 HEBP1 HLA-C HSPB8 IFI27 IL32 IMPA2 JCHAIN KCTD12 LAPTM4B LIMCH1 LY96 MGP MSRB2 MYL9 NEFH NOSIP
PHACTR2 PLAGL1 PPP1R3C PTGDS PTGIS PTP4A1 PYCARD RECK RNASE1 RNF11 S100P SCRG1 SERPINE2 SERPINI1 SKIC8 SLC3A1 SMAD7 SNX2 SOCS2 SRGN STAR TAGLN TLR4 TNS1 TSPAN3
UNC13B VCAM1 VCL VDAC1 VIM

Down-regulated or lower (55):
ABHD2, ADH1B, ADIPOQ, ALDH1A3, APOD, BTG3, C3, CA12, CAPN1, CCL19, CHIC2, CLDN8, COL5A2, CXCL14, ECT2, EMP1, EPCAM, ESR1, FABP5, GLUL, GUSBP3, HMGB2, HOXB6, ICAM3, IER3,
KIF14, KRT15, LEF1, MAFB, MAFF, MMP9, MUC1, NSDHL, PDGFRL, PDLIM1, PI3, PLIN1, PLS1, POLE2, RPS5, S100A6, SCGB2A2, SERPINA1, SFRP1, SLC1A3, SLC27A2, SLC43A3, SPDEF, SPON1, STEAP3,
TFR2, TGFB3, UBE2C, VCAN, WNT5A
